Organism: Homo sapiens
Source: Harmonizome dataset NIBR DRUG-seq U2OS MoA Box Gene Expression Profiles
Set type: drug perturbation
Association: gene-drug perturbation associations by differential expression of gene following drug perturbation
Measurement: gene expression by RNA-seq

Increased expression (1):
OAZ1

Decreased expression (3):
- ARPIN-AP3S2 (ARPIN-AP3S2 readthrough)
- STAU1 (staufen double-stranded RNA binding protein 1)
- FXR1 (FMR1 autosomal homolog 1)

Set: CA-17-QL18_10uM
Dose=10uM, (2S)-4-cyclohexyl-2-[[1-[(4-nitrophenyl)methyl]-2-oxo-4,5-dihydro-3H-1-benzazepin-3-yl]amino]butanoic acid, Angiotensin AT2 Antagonists targeting AGTR2 (Novartis, 22878749)
Link: https://pubchem.ncbi.nlm.nih.gov/compound/22878749
